AC-18-DC84_0.01uM
Homo sapiens, Harmonizome dataset NIBR DRUG-seq U2OS MoA Box Gene Expression Profiles

Dose=0.01uM, 7-Nitroindazole (Novartis, 1893)

Link: https://pubchem.ncbi.nlm.nih.gov/compound/1893
Set type: drug perturbation
Association: gene-drug perturbation associations by differential expression of gene following drug perturbation
Measurement: gene expression by RNA-seq

Increased expression (13):
DHRS2 TMSB10 APRT CALM2 NONO RPS16 MYL2 EIF3K NDUFA9 SF3B6 RPL14 FAU RUVBL2

Decreased expression (14):
- C1orf216 (chromosome 1 open reading frame 216)
- UTP6 (UTP6 small subunit processome component)
- NCBP2 (nuclear cap binding protein subunit 2)
- KRI1 (KRI1 homolog)
- SEMA3B (semaphorin 3B)
- TSPAN6 (tetraspanin 6)
- TPM1 (tropomyosin 1)
- FARS2 (phenylalanyl-tRNA synthetase 2, mitochondrial)
- RMDN3 (regulator of microtubule dynamics 3)
- SIN3A (SIN3 transcription regulator family member A)
- DST (dystonin)
- ZPR1 (ZPR1 zinc finger)
- POM121C (POM121 transmembrane nucleoporin C)
- IL27RA (interleukin 27 receptor subunit alpha)
